# Systemic Adipsin Db Islets GSE144575 1

Organism: Mus musculus
Source: Enrichr library RNAseq Automatic GEO Signatures Mouse
Set type: genes differentially expressed between conditions of a GEO RNA-seq study

Up-regulated or higher (250):
3110070M22Rik, 5730507C01Rik, Acss1, Actn3, Adamts12, Adamts4, Adamts1, Adamts9, Adamtsl1, Adgrd1, Adgrf5, AI429214, AI607873, Angpt2, Ankrd28, Aplnr, Apobec1, Apol7b, Arap2, Areg, Arhgap31, Asb4, Astn1, Atp10a, Bcl2a1d,
Bean1, Bmp2k, Bmx, Boc, Btf3-ps1, Bub1b, C5ar2, Cadm1, Cald1, Card14, Ccdc88b, Ccdc88c, Cd22, Cdc6, Cdh13, Cdh19, Cfd, Chst15, Clec4a1, Clec4a3, Clec5a, Clvs1, Cntn4, Col13a1, Col18a1,
Col4a1, Col4a2, Crim1, Cspg4, Dab2ip, Dchs2, Dhx38, Dlc1, Dll1, Dock1, Dock8, Dysf, Edil3, Ednrb, Ehbp1l1, Emilin2, Epha2, Epha3, Ephb2, Epop, Erdr1x, Erg, Evi2a, Fcgr1, Fcgr4,
Fgd5, Fgfr4, Flt4, Foxa1, Gap43, Gdnf, Gfra3, Gli3, Gm10052, Gm10132, Gm12715, Gm13136, Gm15501, Gm15710, Gm15725, Gm20517, Gm20939, Gm3752, Gm43064, Gm6055, Gm6254, Gm6264, Gm6871, Gm8116, Gm8226,
Gm9493, Gm9923, Gpm6b, Hbb-bt, Hcar1, Hcls1, Hspg2, Htr1b, Ifi204, Ifi206, Ifi211, Ifit2, Ifit3, Ifit3b, Igtp, Ints5, Irf2bpl, Itga1, Itga6, Itga9, Itpripl2, Kcne4, Kcnip3, Kcnj8, Kcnk3,
Kdr, Kif26b, Lama3, Lama4, Lamb1, Lamc1, Lmnb1, Lpl, Lrp1, Lrp4, Ly6h, Lyzl4, Map4k4, Mcm9, Mdn1, Mep1a, Hgf, Mid1, Mmp17, Mpeg1, Ms4a6b, Mst1r, Mvb12b, Myh11, Myh9,
Myo5b, Myzap, Ncam2, Ncf2, Nedd9, Nhsl1, Nid2, Nlrc5, Noct, Notch4, Nr1d1, Nrcam, Nrg2, Nrp1, Nrp2, Nuf2, Nyap2, Oas1g, Oas2, Oas3, Orc1, Pakap, Palmd, Panx1, Parp10,
Pcdh12, Pcdhb14, Pcdhb5, Pcdhga11, Pcdhga4, Piezo1, Pla2r1, Plce1, Plec, Plpp3, Plxdc2, Pola1, Ppargc1a, Ppm1f, Prex1, Prss22, Ptpn7, Ptprb, Ptpro, Ptprz1, Pwwp4b, Tns1, Rapgef3, Rasgrp3, Rnf213,
Rtkn2, Sall1, Samd5, Sdk1, Sec14l4, Sh3bgrl2, Shc1, Slc15a3, Slc20a2, Slc25a48, Lat2, Slfn5, Slit2, Slit3, Smarca5-ps, Smtn, Sorl1, Spats2l, Spock3, Srgap3, St8sia2, Stab1, Stac, Svep1, Swap70,
Tbx3, Tgtp1, Timeless, Tmem236, Tnfrsf1b, Treml6, Trim30d, Trim46, Trpm1, Trpv2, Vcp-rs, Vsir, Wipf1, Wwc1, Xlr3a, Xlr3b, Xlr4b, Xlr4c, Xlr5a, Xylt1, Zdhhc23, Zeb2, Zfp318, Zfp521, Zfp747l1

Down-regulated or lower (250):
Sncb, Cited2, Atp6v1g2, Apcdd1, Ccng2, Desi1, Limd2, Tmem106c, Mnmip1, Prss3, Abhd18, Lrrc73, Mxi1, Tob1, Scarf2, Ppm1d, Hpdl, Maneal, Gm6641, Rabepk, Tcf24, Pdk2, GM9747, Gm26920, Ntng2,
Tmem60, Irak1bp1, Rcan2, Dtd2, Gm9797, Celf5, Fcor, Dpyd, Gm5559, Dyrk1b, Trim7, Chrna1, Lrrc57, Plppr2, Gm4631, Phyhd1, Tlcd3b, Actl6b, Oxa1l, Yipf3, Rps6kl1, Armc2, Tmem212, Vmac, Rbm14,
Ubald1, Aldh8a1, Peli1, Pnpla1, Uimc1, RP23-328F3.4, Saxo4, Pcdha3, Per3, Angptl7, Gm14606, Derl3, 2310022B05Rik, Cmtm8, Fbxo7, Cmya5, Abhd17c, Amigo2, Zfp58, Sorbs3, Rps27rt, Rad54b, Carnmt1, N4bp2l1, Gm29394,
Gm32102, Dtwd1, Slc40a1, Il5ra, Gm11960, Cfap144, Stradb, Etnk2, Cdo1, Lyrm4, Ppp2r5a, Spsb4, Rps6kb2, Comtd1, Cdk2ap1rt, Ccnb2-ps, Nkx6-1, Pcdha4, Ccdc27, Mboat7, Ptbp2, Cry1, C1qtnf1, Gldc, H3c14,
Parp6, Ermard, Faim, Tlcd1, Ubl7, Slc16a9, Cyren, Gm11346, Tcf19, 1700028K03Rik, D630044L22Rik, Tsc22d3, Fosb, Wbp4, Wee1, Gm10406, Tada2a, Ap1s3, 2310061I04Rik, Mapre3, Gm10335, Cfap68, Clxn, Luc7l3, Tbcd,
4833439L19Rik, Ogfod3, Ccl25, Prickle1, Crebzf, Mslnl, Dmpk, Alx4, Zfp414, Gm14226, Nbl1, Tcea3, Tmem126b, Chka, 4833420G17Rik, GM43796, 0610030E20Rik, Cradd, Exosc1, Rsrp1, Lrrc26, Cenpp, Ppp2r2c, Atxn7l2, Zfp969,
Pcdha7, Gnpda2, Snurf, Gm14388, Ctrc, Gapdh-ps16, Arhgdig, Rab30, Dapl1, Rapgefl1, Entr1, Mpc1, Eid2, Gstm5, Bola3, Gm10110, Gucy2g, Tm2d3, Smim19, Pik3ip1, Klhl7, Apba2, Kctd1, Anxa11, Mob2,
Fbp2, H2ac23, Hcfc1r1, Garin5a, Eif4ebp1, Dpm1, Nkx2-2, Gjc3, Zrsr2-ps1, Apoo-ps, Dhrs11, Adrb2, Bbs5, Ssbp3, BC037034, Dusp14, Xpa, Gm15807, Pm20d1, Slc9b2, Gm38080, Dusp26, Gps2, Gm6161, Bscl2,
Chad, Gm21992, Pofut4, Hsd17b13, Gm2606, Selenop, Cables1, Nme5, Mia, Cd81, Rorc, Fcgbp, Creb3l3, Tbc1d12, Acta1, Bnip3l, Rp9, Mipol1, Angptl8, Acd, Gm18294, Slc2a13, Gm44973, Pex11b, Tmem163,
Pthlh, Izumo4, Phf11c, Sox12, Ndufc2, Ypel3, Gm14760, Mbd6, Pkib, Gm10643, B630019K06Rik, Aldoc, Cpne4, Efna2, Dnajb9, Trim30b, Ube2w, Gm14419, Tom1l1, Pcbp2, Prss3l, Copz2, Mpp4, Gpx3, mt-Co2

Study: GSE144575
